Organism: Homo sapiens
Source: Harmonizome dataset Tahoe Therapeutics Tahoe 100M Perturbation Atlas
Set type: drug perturbation
Association: gene-drug perturbation associations by differential expression of gene following drug perturbation
Measurement: gene expression by RNA-seq

Increased expression (100):
PTMA, DST, HSP90B1, NPM1, TMSB4X, HSP90AB1, RPL26, EHBP1, LDHA, SET, DLG1, PTPRF, GBE1, IL1RAPL1, TNS3, EFNA5, DNAJC5, EIF3A, PSD3, TRIO, TSC22D1, CENPF, MACF1, RPS3, KLF6,
RPS27A, LPP, YWHAE, PDE10A, ZDHHC14, IMMP2L, HNRNPU, HNRNPA2B1, MYOF, RSL1D1, EPHA4, CFAP299, HDAC9, KCNMA1, AHNAK2, CADM2, CANX, SRGAP1, DYNC1H1, ARHGAP5, BNIP3L, OGA, RPL37A, DENND1A, CALM2,
STK17A, RUNX1, BCAR3, YEATS2, PRELID2, SEMA3A, CALR, HSPA8, TMED2, RPS12, PLEKHA4, RASAL2, RNF213, SFPQ, BZW1, ASAP2, CD44, SYNCRIP, ILF3, STAT1, OPTN, RPL13A, SPTAN1, PARP14, RGS4,
APP, SQSTM1, GIGYF2, PATJ, RAD51B, ADARB1, SLCO1B3, EXOC4, DOCK11, ARL6IP1, NME2, CSMD3, RPS8, LOXL2, KDM4B, HDGF, FNBP4, RAI1, ZC3HAV1, LARS1, TTC3, MYH9, AHNAK, TANC2, CAVIN1

Decreased expression (100):
- GAPDH (glyceraldehyde-3-phosphate dehydrogenase)
- MT2A (metallothionein 2A)
- POTEF (POTE ankyrin domain family member F)
- FTL (ferritin light chain)
- TXNRD1 (thioredoxin reductase 1)
- MT1E (metallothionein 1E)
- LOC112694756 (uncharaterized LOC112694756)
- KMT2E (lysine methyltransferase 2E (inactive))
- MT1X (metallothionein 1X)
- ERO1A (endoplasmic reticulum oxidoreductase 1 alpha)
- RPL35A (ribosomal protein L35a)
- TMSB10 (thymosin beta 10)
- EGR1 (early growth response 1)
- VIM (vimentin)
- GPRC5A (G protein-coupled receptor class C group 5 member A)
- PHLDA1 (pleckstrin homology like domain family A member 1)
- HMGA1 (high mobility group AT-hook 1)
- TM4SF1 (transmembrane 4 L six family member 1)
- AREG (amphiregulin)
- TMEM41B (transmembrane protein 41B)
- RTN4 (reticulon 4)
- MAP1LC3B (microtubule associated protein 1 light chain 3 beta)
- PABPC1 (poly(A) binding protein cytoplasmic 1)
- PTPN12 (protein tyrosine phosphatase non-receptor type 12)
- TSC22D2 (TSC22 domain family member 2)
- ACTG1 (actin gamma 1)
- PTP4A2 (protein tyrosine phosphatase 4A2)
- EIF4A1 (eukaryotic translation initiation factor 4A1)
- RPS19 (ribosomal protein S19)
- JMJD1C (jumonji domain containing 1C)
- ZFP36L1 (ZFP36 like 1 zinc finger CCCH-type)
- KTN1 (kinectin 1)
- SERPINE1 (serpin family E member 1)
- ASAP1 (ArfGAP with SH3 domain, ankyrin repeat and PH domain 1)
- SHC1 (SHC adaptor protein 1)
- CCNL1 (cyclin L1)
- TIMP1 (TIMP metallopeptidase inhibitor 1)
- ITGB1 (integrin subunit beta 1)
- RPL28 (ribosomal protein L28)
- POLR2A (RNA polymerase II subunit A)
- RPLP1 (ribosomal protein lateral stalk subunit P1)
- S100A6 (S100 calcium binding protein A6)
- EREG (epiregulin)
- VDAC1 (voltage dependent anion channel 1)
- PRDX1 (peroxiredoxin 1)
- SERPINA3 (serpin family A member 3)
- HLA-B (major histocompatibility complex, class I, B)
- TNFRSF10D (TNF receptor superfamily member 10d)
- FOSL1 (FOS like 1, AP-1 transcription factor subunit)
- TAPBP (TAP binding protein)
- FBXO11 (F-box protein 11)
- ERBIN (erbb2 interacting protein)
- PCBP2 (poly(rC) binding protein 2)
- SPRED2 (sprouty related EVH1 domain containing 2)
- IGF2BP3 (insulin like growth factor 2 mRNA binding protein 3)
- SLC20A1 (solute carrier family 20 member 1)
- BIRC3 (baculoviral IAP repeat containing 3)
- ANGPTL4 (angiopoietin like 4)
- YWHAZ (tyrosine 3-monooxygenase/tryptophan 5-monooxygenase activation protein zeta)
- IFITM1 (interferon induced transmembrane protein 1)
- TNFRSF6B (TNF receptor superfamily member 6b)
- DNTTIP1 (deoxynucleotidyltransferase terminal interacting protein 1)
- S100A10 (S100 calcium binding protein A10)
- RPLP2 (ribosomal protein lateral stalk subunit P2)
- ZEB1 (zinc finger E-box binding homeobox 1)
- ADAM17 (ADAM metallopeptidase domain 17)
- SEPTIN7 (septin 7)
- GCLM (glutamate-cysteine ligase modifier subunit)
- MARK3 (microtubule affinity regulating kinase 3)
- CAPZA1 (capping actin protein of muscle Z-line subunit alpha 1)
- GCNT2 (glucosaminyl (N-acetyl) transferase 2 (I blood group))
- RAB7A (RAB7A, member RAS oncogene family)
- BMERB1 (bMERB domain containing 1)
- CDCP1 (CUB domain containing protein 1)
- UBC (ubiquitin C)
- S100A11 (S100 calcium binding protein A11)
- SPRY4 (sprouty RTK signaling antagonist 4)
- TPT1 (tumor protein, translationally-controlled 1)
- MAP3K2 (mitogen-activated protein kinase kinase kinase 2)
- RPS24 (ribosomal protein S24)
- KHDRBS1 (KH RNA binding domain containing, signal transduction associated 1)
- RPS25 (ribosomal protein S25)
- PKM (pyruvate kinase M1/2)
- GSK3B (glycogen synthase kinase 3 beta)
- ZMYND8 (zinc finger MYND-type containing 8)
- MYL12B (myosin light chain 12B)
- EMP1 (epithelial membrane protein 1)
- ERRFI1 (ERBB receptor feedback inhibitor 1)
- HLA-A (major histocompatibility complex, class I, A)
- ATP2B4 (ATPase plasma membrane Ca2+ transporting 4)
- NAMPT (nicotinamide phosphoribosyltransferase)
- UBXN4 (UBX domain protein 4)
- RPLP0 (ribosomal protein lateral stalk subunit P0)
- KCMF1 (potassium channel modulatory factor 1)
- ATP1B3 (ATPase Na+/K+ transporting subunit beta 3)
- CNOT2 (CCR4-NOT transcription complex subunit 2)
- TPI1 (triosephosphate isomerase 1)
- WARS1 (tryptophanyl-tRNA synthetase 1)
- SRRM2 (serine/arginine repetitive matrix 2)
- VMP1 (vacuole membrane protein 1)

Set: Macitentan_MIA PaCa-2
Macitentan perturbation in MIA PaCa-2 cell line (Tahoe Therapeutics)
